# GNB3

Organism: Homo sapiens
Source: CM4AI KOLF21J CRISPRi Gene Perturbation Atlas, Harmonizome

Up-regulated genes (244):
DPYSL3, SMIM31, HUS1B, C8orf74, POU2AF3, LAT, ZNF652, SYNGAP1, CABLES1, C11orf42, CDKN2A, MYL7, NUPR1, MIMS1, ABHD15, FAM237A, PON3, C5AR1, GALNT15, LTF, KLRK1, PCDHGA12, NCAM2, HLA-DQA1, IDO2,
CYP24A1, H3C10, LYVE1, TDP1, BSND, GNLY, KLHL33, CHSY1, SPDYE11, SLC1A7, ARHGAP1, GOLGA6A, LRTM3, IRF1, SIDT1, VTN, COX8C, SPPL2B, SLC38A10, TEX48, NIM1K, TTC16, MCHR1, IFITM5, UGT1A1,
ADGRF4, KXD1, TRAF3IP3, RRAGA, LIPK, BANF2, NCR3, CARD14, UROC1, GSTT2B, DCDC2B, CCNO, SETDB1, AHSG, NOG, ANKRD2, ZNF432, ATOH7, ZNF418, SPEM2, PDE6A, TIGD2, IL40, ETV7, TJP2,
DLL4, CCR4, KCNA5, ACR, FNDC8, WNT11, KLK15, TAS1R1, CALML5, ZFP3, STMND1, C1QTNF1, TKTL1, MARCHF5, TBX15, H1-6, C2orf66, GHRL, GOLGA8T, CSNK2A3, HHIP, AANAT, OLFM4, ZNF593OS, OR56B2,
SPMIP2, ICAM5, MEIS2, TAS1R2, STK31, FAM193B, EVI2A, C11orf91, SPATA31G1, SBK2, GUCY2F, ROCK2, CNTNAP3B, ITPRID1, FGFBP1, SYNRG, PTH, ITPA, CATSPERT, ARMH2, ACP2, BARHL2, ZNF436, PGA5, FZD1,
EPCIP, ACSM5, CHCHD7, RGS21, SHC1, POSTN, FCER1G, CSF1R, DDX60L, DNAAF3, KCNE2, SRSF6, ARL14EPL, DNAAF5, ELFN1, HLA-DOA, LTV1, LMBR1, CMPK2, PAX7, MS4A4A, COLEC10, BGN, GP1BB, FMR1NB,
TRIM34, PRR4, NLK, AMH, ASIC4, IFNL4, SLC6A17, MISP, PGM5, C3AR1, MSRB1, ACTR3C, LMX1A, HMX1, DNLZ, S100P, CPB1, ZNF99, IRX1, STARD9, INHBB, DDN, DQX1, TMEM45B, MAOA,
SAP25, CXCL1, GABRR1, EIF2B4, EIF5B, RHOJ, ZNF804A, CS, TYROBP, CYP2W1, PAEP, BTNL2, TNFRSF4, KRT23, CMTM2, OR52E8, SLC39A4, GAPDHS, ZNF774, CRB2, CHODL, AKR7L, LUC7L, BOD1L1, CERT1,
CFAP119, DLX2, AKR1B15, TMPRSS6, MARCOL, DHRS9, TNFRSF13B, MS4A13, GNPAT, STAT5A, PON1, MLH1, PRAC2, TSPAN32, FGFRL1, PGAM2, NR2F2, OIT3, APOA1, TMPO, NRGN, CIMIP4, TGM1, SLC12A1, CIB3,
H3C3, SPMAP2L, RAB11FIP5, TYR, KL, ERAS, PTGDR2, PDCD2L, CCDC92B, EID2, IRF4, AFF1, MCHR2, CLCF1, SOBP, BTBD7, NAA11, MYC, CAPN13
